Organism: Homo sapiens
Source: Enrichr library LINCS L1000 Chem Pert
Set type: genes differentially expressed after treatment with a drug or compound
Resource: https://clue.io/

Up-regulated or higher (72):
ABCC2, ABHD5, ABI2, ACSL1, ADAMTS2, ANK1, APAF1, ASPN, ATP6V0E1, BCAT2, BSPRY, BTD, BTF3P11, C6orf62, CACNG4, CAPN10, CAPZB, CASP6, CBLB, CCDC25, CCNA2, CD40, CMAS, CNTN5, COL4A3,
COX7A2, COX7B, CRYZ, CUL5, CYLD, DEFB126, DICER1, DNAH3, ECPAS, ETV2, FBLN1, FBXO24, FFAR2, FOXM1, FUBP1, FZR1, GGCX, GHITM, GTF2H2B, HADHA, HSPA1L, HSPH1, IGHA1, IGHM, KCNK5,
KLF3-AS1, KLF9, KLHL26, LOXL1, MAN2B1, MAP7D1, MELK, MTHFD2, MYO1F, NOL3, NPRL3, NUP62, PHGDH, PKP3, PRX, RAC2, RASGRF1, STIMATE, SUGCT, SULT1E1, TAFAZZIN, TP53BP1

Down-regulated or lower (59):
- PTPRF (protein tyrosine phosphatase receptor type F)
- PMP22 (peripheral myelin protein 22)
- EIF2B3 (eukaryotic translation initiation factor 2B subunit gamma)
- CROCCP3 (CROCC pseudogene 3)
- EHMT1 (euchromatic histone lysine methyltransferase 1)
- ENDOU (endonuclease, poly(U) specific)
- CCT5 (chaperonin containing TCP1 subunit 5)
- CADM4 (cell adhesion molecule 4)
- KAZALD1 (Kazal type serine peptidase inhibitor domain 1)
- RAB31 (RAB31, member RAS oncogene family)
- CHRNA5 (cholinergic receptor nicotinic alpha 5 subunit)
- CCL5 (C-C motif chemokine ligand 5)
- NOS3 (nitric oxide synthase 3)
- LLPH (LLP homolog, long-term synaptic facilitation factor)
- NPBWR2 (neuropeptides B and W receptor 2)
- CENPS (centromere protein S)
- CAPG (capping actin protein, gelsolin like)
- HYOU1 (hypoxia up-regulated 1)
- NPAT (nuclear protein, coactivator of histone transcription)
- PNLIPRP2 (pancreatic lipase related protein 2 (gene/pseudogene))
- NALF1 (NALCN channel auxiliary factor 1)
- BMP3 (bone morphogenetic protein 3)
- GFRA3 (GDNF family receptor alpha 3)
- SH3BP5 (SH3 domain binding protein 5)
- FAM153A (family with sequence similarity 153 member A)
- CAT (catalase)
- SSBP2 (single stranded DNA binding protein 2)
- FGF2 (fibroblast growth factor 2)
- GPR22 (G protein-coupled receptor 22)
- CDK5RAP3 (CDK5 regulatory subunit associated protein 3)
- DPF2 (double PHD fingers 2)
- SQOR (sulfide quinone oxidoreductase)
- ATP6V1D (ATPase H+ transporting V1 subunit D)
- AGRN (agrin)
- C10orf95 (chromosome 10 open reading frame 95)
- HEMK1 (HemK methyltransferase 1, mitochondrial release factors N(5)-glutamine)
- FAM149B1 (family with sequence similarity 149 member B1)
- NRAS (NRAS proto-oncogene, GTPase)
- ASPH (aspartate beta-hydroxylase)
- ARHGAP35 (Rho GTPase activating protein 35)
- BAHCC1 (BAH domain and coiled-coil containing 1)
- GABRG2 (gamma-aminobutyric acid type A receptor subunit gamma2)
- ATP2C1 (ATPase secretory pathway Ca2+ transporting 1)
- GADD45B (growth arrest and DNA damage inducible beta)
- TCP11L1 (t-complex 11 like 1)
- EPS8 (EGFR pathway substrate 8, signaling adaptor)
- CARMIL1 (capping protein regulator and myosin 1 linker 1)
- XBP1 (X-box binding protein 1)
- PHKB (phosphorylase kinase regulatory subunit beta)
- NFKBIB (NFKB inhibitor beta)
- ATF4 (activating transcription factor 4)
- PTPRC (protein tyrosine phosphatase receptor type C)
- CLDN7 (claudin 7)
- DICER1 (dicer 1, ribonuclease III)
- FAIM (Fas apoptotic inhibitory molecule)
- AP1M2 (adaptor related protein complex 1 subunit mu 2)
- MAPK13 (mitogen-activated protein kinase 13)
- PLA2G15 (phospholipase A2 group XV)
- CACNG5 (calcium voltage-gated channel auxiliary subunit gamma 5)

Gene set: CPC006 A549 24H-BRD-K41859756-10.0
